RXRA KD HUMAN GSE50588 CREEDSID GENE 2816 UP
Homo sapiens, ChEA3 benchmark signatures

Content: genes that go up after a single transcription factor is knocked out, knocked down or overexpressed (GEO study)

Genes (279):
FARP2, LPCAT1, H2AC25, ZBTB11, LMNA, GSDMA, CXCR3, RANBP9, CXCL10, MAP3K14, RAB11FIP1, SLC43A2, TNFSF13B, IFIT3, JAML, PKIA, USB1, RNF103, MCL1, MMP7, ZYX, FBXO6, RPL23AP64, S100A11, PSMD7,
NDUFB9, UBE4B, DIPK1A, TUT7, NCALD, IKBKE, RIOK1, SAR1A, PAFAH2, ARL6IP5, TMEM184C, HLA-DMB, RABAC1, RAB9A, H2AC8, MPPE1, CALR, COG2, IFI6, PRPF40A, ABCA6, MCTS1, SLC35A4, EIF3L, ASB16,
GBP2, RSAD2, TENT4B, CCDC102A, ZNF430, CDH2, FGFBP2, TRIM28, GABARAPL2, KRABD4, BIRC6, ZBP1, DGUOK, JAK2, TIMM8B, CAMK1G, DTX3L, ARID5B, MGA, NUDT7, GATAD2B, MBNL2, NRSN2, CEP135, PRXL2C,
ERGIC1, SP140, SEMA4A, GRM8, PARP9, LITAF, FNDC3A, NARS2, CSRP1, ARL2, USF2, CYSLTR1, HYCC2, SLC23A2, ITM2C, TENT5C, LMO3, CRIPT, PNPLA8, TMEM156, PRICKLE1, BID, KLHL13, ISG15, FAM120A,
GLCCI1, TTC27, NME6, SNORD13, PRKAB2, ADA2, GMDS, PLA2G4C, ENPP5, ATP5F1E, NAPA, EAPP, TCTN1, PHF11, TNFRSF11B, MDC1, ARPC1A, SUCLG1, MAP1LC3A, ARFGEF2, RPS6KC1, FCRL4, ABI3, NOL12, NR4A2,
ATP6V1D, GBP1, ALDH2, NDUFS8, PDLIM7, TRAPPC8, BCL3, PLA2G4A, SAMD8, EPHA8, SPEF2, ID2, ZNF132, LEPROTL1, GPR65, CNBP, KLF2, RP2, HHEX, FSCN1, HSH2D, CYP1B1, FBRS, SNTB1, C1GALT1,
ITPK1, PAFAH1B3, MTMR6, NLN, SLC18B1, H2AC20, ZCRB1, H2BC5, CHMP4A, MAP3K8, IRF2, IPCEF1, VAMP2, ZHX2, H1-2, MRPL15, XCL1, JAK1, ZNF331, H2BC12, CLEC2D, LGALS3BP, HINT3, CCR7, CHCHD10,
AKAP8, GZMB, GTPBP8, RAVER1, SRRM2, SLIT2, CD86, EPN1, ATP5F1EP2, OARD1, HSD17B10, PNKD, RAD23A, NEDD9, MAP2K2, TMEM179B, CSK, KLHDC4, INSM1, SNX4, PSMA2, SAMD15, VMA12, INPP5D, CD38,
INTS1, FUBP1, FYTTD1, LAG3, SUSD1, H4C8, IFI27, PSMB10, ZNF217, PTPRCAP, MRPL38, AKNA, YPEL5, PSEN2, RERE, ANKRD16, ELAC1, PACS1, PGAM4, COASY, PRDM1, UBL7, P3H4, UBE2E2, NOC3L,
CHORDC1, UBQLN2, HLA-G, GRINA, PTPRK, DMAC2, RASGRP1, CXCL8, GNAS, STX8, RABL2B, CAPRIN1, DHRS1, RPL13P5, ZMAT2, H3-3B, CREBBP, TSC22D4, ARHGDIA, CCL22, CCL5, SIRPA, ADH5, HLA-DRB5, SNX17,
FDX2, CLIP3, IFI35, IGFLR1, TPGS1, SIL1, SDC4, UBE2H, HAPLN3, MVP, LAMTOR5, SEL1L3, PRL, TARBP1, GPR18, CD74, LCNL1, CBLN2, IFNAR2, OASL, H2AC6, UPB1, ATOSA, NAA38, TIMD4,
GHDC, UBB, HDAC6, PLIN3
